Organism: Homo sapiens
Source: CM4AI KOLF21J CRISPRi Gene Perturbation Atlas, Harmonizome

Up-regulated genes (281):
ABCG4 ACKR3 ACP4 ADAM18 ADAMTS16 ADAP2 ADCY10 ADGRE3 ADGRG3 ADPRH ADPRHL1 ADRA2B AKR1C2 ALDH3B1 ALOXE3 ALPG AMDHD1 AMMECR1L ANAPC2 ANGPT4 ANGPTL4 ANKRD33 AOC2 ARHGAP42 ARL11
ASIC4 ASNS ATAD3C ATP5MGL B3GALT2 BAIAP2L2 BANF2 BLTP2 BMP3 BMX BNIPL BORCS6 BRDT C16orf78 C17orf58 C2CD4D C9orf152 CALCRL CAMK2B CARD9 CATSPERT CBFA2T3 CC2D2B CCDC121 CCDC175
CCDC30 CCDC63 CCDC68 CCR9 CD300A CD52 CD86 CD8A CEP70 CERCAM CHGB CHTF8 CIITA CLEC4G CLIC5 CLMP CLSTN2 CNOT2 COL15A1 CORIN CORO6 CRACDL CTF1 CWC22 CYP2D6
DAD1 DCAF12L1 DHDH DMP1 DNAJB2 DOC2B DOCK3 DRD5 DUOXA1 DYNC1I2 EBPL EEF1A1 ETNPPL EXOC3L2 FABP7 FAM156A FAM168B FAM178B FAM181B FASTKD5 FETUB FHIP2A FNDC5 FOXI3 FRAT1
FXYD2 GALNT10 GALNT15 GDNF GGA1 GGTA1 GHRHR GLRA3 GLYATL2 GOLGA8N GOLGB1 GP1BA GPR12 GPR18 GSG1L GTSF1 H4C2 HCLS1 HCST HDAC10 HEXIM2 HLA-DRB1 HMGCLL1 HPD HRH4
ICA1 ICAM5 IER5L IGFBP5 IGSF6 IL17B ILRUN INSL6 INSYN2B IRF4 ITLN2 ITPKA JOSD2 JTB KCNE4 KCTD11 KCTD4 KIAA0825 KLHDC1 KLHL31 LCN2 LECT2 LGALS3 LGSN LHX6
LIME1 LINGO2 LORICRIN LRATD1 LRRC26 LRRC3 LRRC4C LTC4S MAB21L3 MAFB MAP1LC3B2 MAPK8IP2 MESP1 MFSD6L MGAT4C MISP3 MKRN3 MMAA MMACHC MORN4 MPZL2 MS4A6E MST1 MTA1 MUC1
MXRA5 MYCT1 MYO7A MYRF NAGLU NBPF14 NDP NHERF2 NKAPD1 NLRP1 NLRP7 NRSN1 NUP107 OR6B3 OTOGL PABPC1L2B PCDH20 PCF11 PCP4 PCSK1 PDE11A PGA5 PIGS PODNL1 PRDM7
PRPH2 PRSS53 PSMB2 PTGS1 PXDC1 RAC3 RAG2 RAP1GAP RASL10A RDH16 RHPN1 RNASEL ROBO3 ROBO4 RPL10A RPS18 RSPH14 SAMD11 SCN1A SCUBE2 SECISBP2L SERPIND1 SHC2 SHROOM1 SIGLEC10
SIRT4 SIVA1 SLC1A1 SLC22A9 SLC26A6 SLC26A7 SLFN12L SMIM1 SMIM35 SNAI2 SP140 SPARCL1 SPEF1 SPHK1 STKLD1 SYT3 SYTL5 TARDBP TASOR2 TCF20 TEKT3 TEX19 TFAP2C TFF3 TICAM2
TJP3 TM6SF1 TMEM196 TMEM215 TMEM278 TMEM87A TMIE TPH1 TRIM72 TRIM9 TSKS TSPAN7 TSSK4 TTLL9 TTPA TXN TYMS UBE2Q2 UGP2 UPK1A USP9X UTS2 VWA7 WNT4 WNT9B
ZIC2 ZMAT4 ZNF250 ZNF514 ZNF582 ZPLD1

Silenced gene: BCS1L
